CPC003 PC3 6H-doxorubicin hydrochloride-10.0
Homo sapiens, Enrichr library LINCS L1000 Chem Pert

Set type: genes differentially expressed after treatment with a drug or compound
Resource: https://clue.io/

Up-regulated or higher (35):
- ESR1 (estrogen receptor 1)
- CAPN9 (calpain 9)
- MELK (maternal embryonic leucine zipper kinase)
- CDKN2A (cyclin dependent kinase inhibitor 2A)
- ATP2A3 (ATPase sarcoplasmic/endoplasmic reticulum Ca2+ transporting 3)
- ATP2B2 (ATPase plasma membrane Ca2+ transporting 2)
- HAX1 (HCLS1 associated protein X-1)
- RETREG2 (reticulophagy regulator family member 2)
- GTF2E2 (general transcription factor IIE subunit 2)
- CDKL2 (cyclin dependent kinase like 2)
- ANKRA2 (ankyrin repeat family A member 2)
- COX7C (cytochrome c oxidase subunit 7C)
- CCDC92 (coiled-coil domain containing 92)
- CDKL3 (cyclin dependent kinase like 3)
- FMO2 (flavin containing dimethylaniline monoxygenase 2)
- LST1 (leukocyte specific transcript 1)
- AHCYL2 (adenosylhomocysteinase like 2)
- NPY (neuropeptide Y)
- APBB2 (amyloid beta precursor protein binding family B member 2)
- TMEM97 (transmembrane protein 97)
- ZNF91 (zinc finger protein 91)
- ASGR1 (asialoglycoprotein receptor 1)
- BBS4 (Bardet-Biedl syndrome 4)
- KCNJ5 (potassium inwardly rectifying channel subfamily J member 5)
- B3GALT4 (beta-1,3-galactosyltransferase 4)
- CRB1 (crumbs cell polarity complex component 1)
- HADHB (hydroxyacyl-CoA dehydrogenase trifunctional multienzyme complex subunit beta)
- CALCRL (calcitonin receptor like receptor)
- KRT5 (keratin 5)
- CCNA2 (cyclin A2)
- RASGRF1 (Ras protein specific guanine nucleotide releasing factor 1)
- NOL3 (nucleolar protein 3)
- COLGALT2 (collagen beta(1-O)galactosyltransferase 2)
- GYG2 (glycogenin 2)
- TUBB6 (tubulin beta 6 class V)

Down-regulated or lower (59):
XPNPEP2 APBB2 POLR1HASP PNMA2 FAM149B1 SH2D3A KLHL21 NRIP3 BRD3OS AURKA BHLHE40 HNRNPH3 RUVBL1 ZRSR2 ZSCAN12 DIP2C LHX1 ZNHIT1 EGOT IL4R GFPT1 ZNRF4 STAT5B ZNF839 IFNW1
NOS3 HINT1 ZZEF1 ERVMER34-1 ABCA6 ZNF84 NNT ZSCAN16 KIF14 ZP2 DGAT1 DTX2 CCR9 USP6NL EPHA2 NALF1 CSTF2T AMACR FAM153A ABCA5 HDC CARMIL1 ACSBG1 SH3BP5 ACAA1
PRR15L ATF1 ZYX ZNF93 CHRNA5 BLZF1 BAHCC1 IGHM ZNF10
